# Dmd Deficiency mouse GSE1008 sample 1634

Organism: Mus musculus
Source: Enrichr library Gene Perturbations from GEO
Set type: genes differentially expressed after knockdown, knockout, mutation or overexpression of the named gene
Resource: http://www.ncbi.nlm.nih.gov/geo/

Up-regulated or higher (422):
1110004F10Rik, 2210016L21Rik, 2210419D22Rik, 2610042L04Rik, Abcd3, Abcg1, Ablim1, Acadl, Actg1, Acyp2, Adam5, Agap1, Ahcyl1, Ahnak, Akirin2, Amot, Angptl2, Ank, Ank1, Anxa11, Anxa5, Anxa6, Aopep, Apod, App,
Arhgdib, Arl6ip1, Arl6ip5, Arln, Arpc3, Art3, Atf4, Atl2, Atox1, Atp1a1, Atp1a2, Atp1b3, Atp5c1-ps, Atp5f1c, Atp5mj, Atp6v0c, Atp6v1g1, B2m, B4galt1, Bag3, BC004004, Bin1, Bpifa2, Brk1, Brox,
Btg2, Bud31, Bzw2, C1qc, Calm1, Calu, Cavin1, Cbfb, Ccl8, Ccl9, Cd24a, Cd63, Cdkn1c, Cebpb, Cebpd, Cfhr4, Chrna1, Chrnb1, Clip4, Clk1, Cltc, Cog6, Col15a1, Col1a2, Col3a1,
Col5a2, Col6a3, Copb2, Cox17, Cox6a1, Cox7a2, Cox7b, Cox8b, Cpe, Crip1, Csde1, Csnk1a1, Ctrb1, Ctsl, Ctss, Cxxc1, Cyb5a, Cyc1, Cyp2e1, Dbi, Ddb1, Ddit4, Ddx17, Ddx39b, Dhrs1,
Dnaaf10, Dnaja1, Dnajc8, Dpt, Dscaml1, Dstn, Dusp1, Dxo, Dynll1, Echs1, Lbp, Eif1, Eif2s3x, Eif3j1, Eif3k, Eif4a2, Elob, Elovl5, Emp1, Epn1, Erh, Errfi1, Exosc5, Fkbp3, Fkbp5,
Fkbp9, Flii, Flt3, Ftl1-ps2, Furin, Gadd45g, Gas1, Gas6, Gbp7, Gcdh, Gja1, Glrx3, Gltp, Gm11353, Gm11847, Gm15772, GM19491, GM19558, Gm3724, Gm4983, Gpr50, Grcc10, Gsn, Gstm5, H2bc4,
Hbb-b1, Hbb-b2, Hdac2, Hdlbp, Hif1a, Hikeshi, Hint1, Hmgn1, Hnrnpa2b1, Hnrnph1, Hp1bp3, Hsd17b11, Hsp90b1, Hspa5, Hspa8, Ifi27, Ifitm3, Ift46, Igf1, Igf1r, Igf2bp2, Igf2r, Igsf10, Immt, Itm2a,
Itm2b, Kdelr1, Kdg4, Klf6, Klf9, Klhl9, Krtap5-1, Lamp1, Lats2, Lgals1, Lgmn, Llgl2, Lpp, Lrrc8a, Lum, Macf1, Marchf6, Mat2a, Matr3, Mef2d, Meg3, Mfap5, Mff, Mgp, Micos10,
Midn, Mmp14, Morf4l1, Morf4l2, Mrfap1, Mrpl18, Mrpl23, Mrpl52, Mrps31, Mt1, Mt2, Mtch1, Mthfs, Myh7, Myl12a, Myl2, Myl4, Naca, Nav2, Nckap1, Ndfip1, Ndrg2, Ndufa9, Ndufb10, Ndufb3,
Ndufb6, Ndufb9, Ndufs2, Ndufs3, Ndufs5, Ndufv1, Nipsnap2, Nnt, Nop10, Npm1, Nr4a1, Nt5dc3, Nudt4, Ociad1, Or13j1, Pabpc1, Pafah1b1, Pcbp1, Pcbp2, Pdcl3, Pde4dip, Pdk4, Peg3, Pex2, Pgk1,
Pja1, Plekhb2, Plp2, Plppr2, Polr2a, Polr2l, Pomp, Postn, Ppia, Ppic, Ppp1cb, Pptc7, Prdx1, Prkar1a, Prnp, Psma2, Psma3, Psma6, Psmb3, Psmb4, Psmb7, Psmc6, Psmd1, Ptp4a1, Ptp4a2,
Qki, Rab18, Rab5a, Rac1, Rack1, Rad21, Rae1, Ramp1, Rbbp7, Rbm3, Rdx, Rere, Retreg1, Rev3l, Rgcc, Rhoa, Rhob, Rhoq, Rin2, Rmnd5a, Rnasek, Rnaset2a, Rnf11, Rnf141, Zfp36, Rpl10,
Rpl18, Rpl21, Rpl22l1, Rpl23a, Rpl27a-ps4, Rpl28, Rpl3, Rpl36, Rpl37, Rpl37a, Rpl6, Rpl7, Rpl8, Rplp0, Rpn2, Rpp25l, Rps15a, Rps16-ps2, Rps18-ps6, Rps23, Rps26, Rps27a, Rps27rt, Rps3a1, Rps5,
Rps6, Rps7, Rrbp1, Rsrp1, Ryr1, S100a6, Sar1a, Sct, Scx, Sdc4, Sdhc, Sec61g, Selenof, Selenot, Sem1, Septin7, Serinc3, Serpinb6a, Serpinh1, Sesn1, Sgk1, Sh3bgr, Slc12a2, Slc25a11, Slc25a25,
Slc25a36, Slc35b1, Smdt1, Smoc2, Smyd1, Snrpd2, Snrpe, Snx3, Snx6, Sod1, Sparc, Sparcl1, Add1, Srsf2, Ss18l2, Sspn, Stard7, Stom, Sumo3, Surf4, Svil, Tagln2, Tff1, Timm23, Tmed7,
Tmem129, Tmem134, Tmem205, Tmod3, Tmsb10, Tmsb4x, Tnks2, Tnnc1, Tnxb, Tob1, Top1, Tpp1, Tradd, Trp53inp2, Trpc4ap, Tsc22d4, Tssc4, Tuba1a, Tuba8, Tubb6, U2af2, Uba1, Ube2r2, Ubl3, Ubl5,
Ugdh, Ugp2, Ugt1a10, Unc50, Uqcc1, Uqcr11, Uqcrb, Uqcrc2, Usp2, Vbp1, Vdac3, Vps28, Wnk1, Xpo6, Ywhaz, Zbtb16, Zcrb1, Zfand5, Zfand6, Zmynd11, Zwint

Down-regulated or lower (178):
Acaa2, Ache, Aco2, Actb, Actc1, Adsl, Aifm1, Alas1, Aldoa, Arl2, Atp2a1, Atp5f1a, Atp5f1e, Atp5po, Babam1, Basp1, Bckdk, Bsg, C030006K11Rik, Casq1, Cenpb, Chchd10, Chpt1, Ckb, Col1a1,
Col4a1, Coq10a, Coq9, Cox7c, Cst3, Ctsf, Cystm1, Cyth2, Dcn, Dlst, Dmwd, Drap1, Dynlt1a, Eef1a1, Eef1a2, Emp2, Eng, Eno3, Erdr1x, Fabp3, Fastk, Fgf4, Fh1, Fkbp8, Fscn1,
Fxyd1, Gapdh, Gga1, Gm10221, Gm6570, Gnas, Gng5, Gpc1, Gpi1, Grina, Gys1, H1f2, H2-T18, H3c14, Hadh, Hba-a1, Hba-a2, Hcrt, Hibadh, Higd2a, Hp, Hrc, Hsd17b4, Hsp90ab1, Isca1,
Ivd, Jund, Laptm4a, Ltbp4, Ly6a, Maf1, Man2c1, Map1lc3a, Mdh2, Med27, Mfge8, Mgst3, Mknk1, Mlf1, Mrpl4, Mrps34, Mt3, Myadm, Myf6, Myh1, Myh11, Myh4, Myl1, Myl3, Myom1,
Myoz1, Ncbp2as2, Ndufa5, Ndufb2, Ndufb5, Ndufb8, Ndufv2, Nkiras1, Nomo1, Notch3, Nrap, Nrep, Nupr1, Ogdh, Pcyt2, Pdha1, Pfkm, Pgm2, Pkm, Pla2g12a, Plac9, Plk3, Ppp2r1a, Prdx3, Prdx5,
Psmc2, Ptms, Pvalb, Pxmp2, Pygm, Rap1gap, Rgs5, Rpl13, Rpl34, Rpl41, Rpl5, Rplp1, Rps2, Rps24, Rps28, Rtn2, Rtn4, Samm50, Scn1b, Sdhb, Sf3a2, Sgca, Sgta, Slc25a20, Slc25a4,
Snrpb, Sox18, Sprr1b, Sqstm1, Stx2, Tagln, Tango2, Tfrc, Timm13, Tle5, Tmem234, Tmem259, Tnnt1, Tnnt3, Tpi1, Tpm2, Tpm3, Tpt1, Ubac1, Ubb, Ubc, Uqcrc1, Uqcrq, Usf2, Vegfa,
Ybx1, Ywhag, Zfp385a

Study: GSE1008
